Set: CPC013 ASC 24H-hy-11009-10.0
Species: Homo sapiens
Database: Enrichr library LINCS L1000 Chem Pert
Set type: genes differentially expressed after treatment with a drug or compound
Resource: https://clue.io/

Up-regulated or higher (148):
ABHD2, ACOX1, ACTL6B, ADCK2, ADRA1A, AHNAK, ALDH3A2, ANAPC5, APOOL, ARHGAP19, ARHGAP22, ARHGAP33, ARHGEF6, ATXN2L, BCL7C, CACNA1I, CALU, CAND1, CAPN10, CBLB, CCND2, CDC14A, CDK10, CEP72, COCH,
COX7C, CROCCP3, CST6, CTRB2, DDAH1, DECR2, DICER1, DNAJC6, DNASE1L2, DPT, DTNA, DYRK2, ECPAS, EDA2R, EIF5A, ERBIN, EZR, FAM234B, FKBP1A, H2BC8, HAVCR1, HAX1, HBB, HNMT, HNRNPA3,
HSPG2, HUNK, HUS1, ICA1, ID4, IFNW1, IGHM, INHBE, IPO7, IQCH, ITGA2B, ITGB4, ITGB5, ITIH4, JUN, KCNA10, KERA, KHDRBS1, KHDRBS2, KIF15, KLK13, KRT19P2, LAG3, LMX1B, LOX,
MAP2K2, MAP4K1, MAPRE3, MEIS3P1, MFNG, MIS18A, MPP3, MSX1, MT1G, MTMR7, NBR1, NCR3, NOS2, NOX4, NOX5, NPAS2, NRSN2, NSUN6, NTRK2, NUBP2, OAZ2, OLFML2B, PDE4DIP, PHC1, PKLR,
PPAN, PPFIBP2, PPIB, PPIC, PPP6R1, PRDM16, PRDM4, PRUNE1, PTGDR, PTMA, PTPRC, PYY, QPCTL, RAB3GAP2, REEP4, RENBP, RETSAT, RNF19B, RPA1, RREB1, SASH3, SLC66A2, ST8SIA3, SUB1, SULT1E1,
TAF6, TCF12, TEAD3, TG, TM4SF1, TMEM161A, UBOX5, UBR5, UTP14A, WDR59, WNT7A, WSB2, ZFAND5, ZNF132, ZNF839, ZNF84, ZNF93, ZNHIT1, ZNRF4, ZP2, ZRSR2, ZZEF1, ZZZ3

Down-regulated or lower (134):
ABCA6 ABCG1 ADAMTS2 ADAP2 ADD1 ADH5 ADM AGPAT3 AGPAT4 ALMS1 AMACR AMDHD2 AMPD3 ANKRD12 APOC4 APOE ARHGAP28 ARHGAP44 ASGR1 ASGR2 ASPH ATXN7L1 AUP1 AURKA BAD
BCAT2 BCR BFAR BHLHE40 BNIP3L BRCA2 BUB1 C11orf71 CA12 CA4 CADM4 CALM1 CALML5 CASP6 CCNL1 CCT8 CD69 CD81 CEACAM8 CENPC CENPM CEP83 CEP85 CHD9 CLASP1
CLASP2 CNOT4 COL8A1 COQ8A CPSF1 CRB1 CSNK1A1 CTNND1 CYLD DDX19A DHRS7 DNAJC1 DSG2 DUX1 EGR1 EIF2B2 EIF4E2 EIF4EBP1 EIF4EBP2 ELK1 EML3 ENGASE ESRP2 EXOSC2 FAM53C
FBXL6 FGFR2 FOXG1 GAD1 GFAP GRB10 GTF2H5 GYS1 HAND2 HDAC6 HEG1 HFE HMBS HOOK1 HSD17B11 HTR3B ICAM1 ICAM3 IFNA2 INPP1 JADE2 KLHL21 KPLCE LDAH LRP10
MAPKAPK2 METRN MUC1 PARP1 PGAP4 PHGDH PPAT PRCP PRDX6 PSMD2 PTK2B RAI14 RECK RHOV SCARB1 SCP2 SDHB SH3BP5 SLC25A14 SMNDC1 SORBS3 STAT3 SYNGR3 TBP TCEA2
TIMP2 TMEM258 TOMM70 TUBB6 USP14 ZNF586 ZNF821 ZNF83 ZNF862
